Set: Quizartinib
Species: Homo sapiens
Database: Enrichr library Proteomics Drug Atlas 2023
Set type: proteins whose abundance changes after treatment with a compound
Resource: https://www.nature.com/articles/s41587-022-01539-0

Up-regulated or higher (148):
ABCD1 ADAM19 ADIRF ADM AGPAT4 ALDH1L2 ANGPTL4 APOB APOE APOL2 ARG2 ARHGEF4 ATP5PF ATP6V0C ATP6V1F B3GNT3 B4GALNT1 BAK1 BCAR3 BRD7 BRD9 C4BPA CASP4 CCNG1 CD63
CENPT CKM COQ4 CPA4 CRYBG2 CYP4F11 DDX60 DMWD DNAH2 DPY30 ELF3 EPB41L1 EPHA5 F10 FADS1 FAM219B FRMD6 GALT GCH1 GJB3 GLRX GTF2A1 HAS3 HBA1 HMOX1
IFI35 IFITM3 IGFBP3 IL18 INPP5J IREB2 ISG15 JMJD8 KCTD6 KDM3A KDM4B KDM4C KIAA1217 KLHL21 LSM11 LYPLA2 MAPK7 MAX MCFD2 MDM2 MFSD6 MICA MICAL2 MIEN1 MISP3
MSLN MSMO1 MSRA MYH15 N4BP3 NAA20 NAGS NCKAP1L NCOA4 NDUFA11 NT5E NTSR1 ODF2L OGFRL1 OSBPL2 OSMR PAH PARP9 PFKFB4 PHLPP1 PIK3C2B PLAUR PLEKHB2 PLGRKT PLSCR3
PPL PPME1 PRDM4 PTK2B RAB40C RAET1G RNF145 RNF181 S100A14 S100A16 SACK1B SCD SDF2 SELENOK SFR1 SLC38A2 SLC5A6 SLF1 SLFN5 SLMAP SMOX SNX21 SQSTM1 SRXN1 TACSTD2
TAGLN TAX1BP1 TCP11L1 TINAGL1 TMOD2 TMSB10 TNFAIP3 TNFRSF6B TNIP2 TPGS1 TPM4 TSPAN3 TULP3 UBE2C UPP1 VGF WDSUB1 ZBED6 ZKSCAN2 ZNF430 ZNF551 ZNF576 ZNF724

Down-regulated or lower (147):
AASDH ABRACL ACTBL2 ADCY10 ADCY9 ADGRL1 ALDH1A1 ANO8 ANP32B AZGP1 BCDIN3D BET1L BRSK2 BSN CBX6 CBX7 CDCA7 CEMIP2 CLN3 CPD CYBA DCLRE1C DENND3 DES DIPK1A
DKK1 DRC4 EFCAB14 EGR1 ENTPD2 EPDR1 ERCC6 ERCC8 EXTL2 FAM161A FAM185A FAM193B FANCE FIZ1 FOXO1 FRMPD1 FUBP1 GALNT5 GATA2 GGACT GKAP1 GLI4 GLT8D1 GLT8D2 GPRASP2
GPT2 GTF3A HEXIM2 HOXB9 IFI30 JRK KBTBD11 KIAA0753 KIF21B KLHL12 KLK6 KMT5A LMBR1 LMBRD1 LTBP1 LYST MANEA MCEE MCOLN1 MZT2B NADK NCKAP5L NEIL3 NFYB NPNT
NR1D1 NR1D2 NRP1 OTX1 PDIA4 PEX12 PHETA1 PIP PRKRIP1 PSAT1 PSPH RAB3IP RASGRP2 RBPJL REV1 RGN RHBDF1 RHOQ RMDN2 S100A5 SARAF SAXO6 SBSN SEMA3F SEPTIN6
SETD5 SIRT3 SLC1A4 SLC25A23 SLC38A9 SLC71A2 SLC7A1 SMC1B SOX7 SP140 SPC24 STAB1 TDRKH TFDP2 TIPE1 TMEM106B TMEM64 TMPPE TMTC4 TOPORS TRHDE TSC22D2 TSPAN31 TSR2 TTC17
UBIAD1 ULBP1 UNC93B1 UNKL VHL VIM WDR5B WHAMM WIPI1 XRCC5 ZBTB41 ZNF142 ZNF143 ZNF146 ZNF275 ZNF525 ZNF564 ZNF608 ZNF616 ZNF692 ZNF721 ZNF778
